Organism: Rattus norvegicus
Source: Enrichr library DrugMatrix
Set type: genes differentially expressed in rat or human cells and tissues after a compound
Resource: https://ntp.niehs.nih.gov/drugmatrix/

Up-regulated or higher (281):
Itm2c, Stmn1, Dpyd, Pecr, Hopx, Pnp, Anp32e, Npc2, Aif1, Glul, Nlgn2, Lgals3bp, Pik3cd, Swi5, Acp5, Ece1, C1qa, Tgm2, Skap2, Tln1, Cd48, LOC498277, Serpina10, Psmb10, Pdia4,
C4bpb, Sec11a, Acox1, LOC690768, Col4a1, Eci3, Icam1, Sub1, Cd74, Gsap, Ctss, Arhgdib, Pklr, C4bpa, Atp1b1, Fermt3, Alad, Orm1, Calm2, Copa, Rpl10, Gstt3, Atp6v1a, Rab11a, Il1b,
Cxcl1, Kcna2, Prkar2a, Tpt1, Adh1c, LOC120101643, Snrpel1, Dnase1l3, Cxcl10, Maob, Sparc, Ptpn6, Myadm, Gngt2, Cltc, Slc40a1, Bri3, Hmox1, Cfl1, Dstn, Hnrnpa1, C1qbp, Irf1, Popdc2, Lyve1,
Ccl5, Gpnmb, Tagln2, Pabir1, Lyz2, Spcs3, Hck, Gmfg, Txn1, Lcp1, C13h1orf115, Plac8, Cdc42, Shfl, P4hb, Tyrobp, Cyp1a2, Upb1, Hprt1, Il2rg, C1qc, S100a4, Rab38, Serpinb9, Cxcl16,
Adora3, Mrps5, Slc10a1, Marchf6, Copz1, Pla1a, Atp6ap2, Arap1, Arf4, Ebp, Hmga2, RT1-DMa, Arrb2, C1qb, Itih3, Srd5a1, Fcgr3a, Cnpy3, Psme1, Tat, Hnrnpm, A2m, Tmed10, Dennd5a, Acsl4,
Tubb4b, Ucp2, Srsf5, Rps8, Hmgb2, Lcn2, Rpl6, Ptpn18, Sptbn1, Tspan3, Apoa2, Etnk1, Cyp2c22, Calm3, C9, Sult1e1, Glmp, Fxyd2, Psme2, Mat1a, Srgn, Tubb5, Nipsnap1, Nek6, Cd14,
Plaat3, Sert1, Cnn3, Ppp1r18, Faap24, Slc38a3, Psma1, Cotl1, Cstb, Abcb11, Adhfe1, Snx3, Csrp1, Ca3, RGD1309362, Prdx2, Rhog, Sh3bgrl3, Gda, Vdac3, Gbp2, RT1-DMb, Npm1, Wars1, Capg,
Cp, Avpr1a, Gpsm3, Cd44, Dapk1, Clec4a3, Psmb9, Gc, Tnf, Sod2, Fth1, Dusp7, Prex1, Emc10, Rnaset2, Pyroxd2, Apoc1, Stk10, Selenow, Vim, Msmo1, Txnip, C2, LOC100910973, RT1-Da,
Atp5mc2, Ly86, Ripk3, Glod5, Clu, Lrp1, Sdcbp, Fmo5, Fgfr2, Ostf1, Masp1, Cept1, Pdia3, Smad5, Ap1s2, Myh9, Psmd2, Akr1d1, Fads1, Cxcl9, Rack1, Rpl39, Stat3, Ctsz, Fkbp1a,
Serping1, Ninj1, Akr1a1, Adgre5, Cdh1, Nqo1, Pcolce, Cox5a, Cyp7a1, Bsg, Ibsp, Cd63, Itih4, Prr13, Emc3, Rps15, Ctla2a, Grn, Shisa5, Tmem176a, Ccl6, Jak3, Unc93b1, Lgals3, Ctsh,
Hp, Macroh2a1, Vdac2, Akt1, Stat1, Laptm5, Gnmt, Ghdc, Cd53, Wipf1, Scarb1, Apobec1, Dcn, Adamtsl4, Tmem50a, Ifngr1, Smpd1, Vps51, Plk2, Golga7, Slpi, Itgb1, Itgb2, Clec4f, Flna,
Tmem14c, Nherf1, Ap2m1, Trim5, Serpina3n, Banf1

Down-regulated or lower (319):
Prdx4, Gclm, Dpys, Prph, Eef1b2, Sod1, Fkbp11, Gclc, Cyp2c6, Apoa1, Fabp1, Stac3, Timm8a1, Zfp36l1, Ndufb11, Nt5e, Slc7a9, Ldha, Mrpl53, Txndc15, Hoga1, Sigmar1, Pfdn5, Cth, Rps17,
Btf3, Atp5po, Tmem150a, Atp5mc1, Akr1c14, Mrpl16, Hibadh, Cyp4f6, Cops9, Hal, Eef2, Ang, G0s2, Retsat, Pgrmc1, Tst, Fads2, C18h18orf32, Magt1, Btg2, Nit2, Decr1, Rps20, Atp5f1a, Mgst1,
Immt, Mrps23, Dcaf4, Pck1, Sdhb, Apcs, Acads, Enpp2, Tmem205, Psmd4, F10, Ebpl, Serpind1, Comt, Cd302, Ltap1, Acly, Atf3, Fbp1, Stard10, Tsc22d1, Cyp2e1, Ndufs2, Ndufb5, Ethe1,
Alb, Fetub, Cpq, Ugt2b15, Rbis, Pemt, Apoa5, Apoe, Prelid1, Acox2, Klf9, Hsd17b6, Lypla1, Dus1l, Sephs2, Timm10, Lias, Aifm1, As3mt, Ndufs7, Gsta2, Tcp1, Dgat2, Dmgdh, Crot,
Cdo1, Ivd, Trap1, Mpc1, Mtch2, Lipc, Rps19, Cycs, Rarres2, Ldhal1, Mrps7, Vtn, Cideb, Gdf15, St3gal6, Fahd1, Atp6v0b, Gbe1, Furin, Psmd6, Ctdsp1, Prodh2, Kynu, Atp5mf, Rnls,
Fgb, Gadd45gip1, Asgr1, Mtarc2, Amacr, Aadac, G6pc1, Lamtor2, Tbca, Pxmp2, Fabp7, Hsd3b7, Eif5, Cmbl, Ces1c, Fah, Uqcrc2, Cyp3a18, Pex13, Atp5f1c, Naxd, Rps11, Tram1, Gls2, Urah,
Otc, Nrep, Vkorc1, Babam2, Hsd17b10, Akr7a3, Nme3, Ephx1, Pah, Ftcd, Agt, Pxmp4, Adtrp, Nudt4, Serp1, Clpx, Cdip1, Slc25a30, Clp1, Glyatl2, Park7, Ptgr1, Uqcrh, Abat, Creg1,
Sdf4, Chpt1, Aldh3a2, Mrps14, Fbxo9, Ndufb7, Gamt, Mrpl9, Hao2, Rpl32, Ces1e, Dcxr, Lcat, Pccb, Hspe1, Herpud1, Ppp1r3c, Acadvl, Ccs, Slc22a18, Mst1, Abhd14b, Sar1b, Selenop, Ppdpf,
Pmpca, Atp5pb, Acaa2, Slc37a4, Acadm, Sds, Ifrd1, Serpina3c, Rab5if, Ntmt1, Cisd1, Sdc2, Map2k5, Mtarc1, UGT1A6, Tmem256, Ndufa5, Hrg, Cyp51, Lman1, Cpn1, Mdh2, Cbr4, Bola1, Urod,
Etfb, Sccpdh, Nfe2l2, Gchfr, Mrps16, Stmp1, Fasn, Gck, Atp5f1d, Khk, Aadat, Churc1, Hacl1, Mpnd, Rdh7, Nit1, Hspa5, Ddc, Scp2, Nubp1, Sult2a1, Mif, Guk1, Cavin3, Enpp3,
Aldh6a1, F5, Osgin1, Pcca, Bkgd, Nfib, Cbs, Rbp1, HSD3B, Amfr, Serpina3m, Cdc50a, Csad, Cela1, Tsku, Tmbim6, Slc39a4, Gstm1, Gsta3, Dynll2, Atp5mc3, Kmo, RGD1565889, Pon1, Echs1, Lamp2,
Nr1h4, Acadl, Slco1a1, Ugp2, Insig2, RGD1561181, Adi1, Ndufa3, Cox7b, Grhpr, Manf, Pfkfb1, Eif2s2, Aspg, Ahcy, Rida, Oaf, Rps3a, Aox1, Gnpnat1, Wbp2, Crem, Mrps35, Baat, Bckdhb,
Ppa1, Macrod1, Isca2, Suclg1, Ndufb8, Cyp3a23-3a1, Spp2, Cyp2c11, Yipf1, Alcam, Grpel1, Cpb2, Msrb1, Acat1, Mrpl30, Gjb1, Gckr, Fmo3

Set: Pralidoxime Chloride-48 mg/kg in Saline-Rat-Liver-5d
